# Mouse liver 6 months vs 26 months GSE20426 aging:380

Organism: Mus musculus
Source: Enrichr library Aging Perturbations from GEO
Set type: genes differentially expressed between older and younger samples
Resource: http://www.ncbi.nlm.nih.gov/geo/

Up-regulated or higher (358):
1200016E24RIK, 2210016H18Rik, 2310043M15Rik, 3930401B19Rik, 4930423K06Rik, 4930579G24Rik, 5530402H23Rik, 5730414N17Rik, Abca8a, Abcc4, Abcc9, Acnat2, Adar, Adra1b, AI464131, Ak7, Alas1, Amy1, Ankrd16, Ankrd49, Anpep, Anxa9, Apcs, Apoa4, Apob,
Apol9b, Arl15, Arl4a, Arsg, Asb13, Asns, Atf5, Atp11a, Atp11c, Aurkb, AW112010, Axl, B3galt1, BC048546, Blnk, C2, C3ar1, C730036E19Rik, Cadm4, Capg, Capn1, Cav2, Cbr3, Ccdc3, Ccl5,
Ccl6, Cd14, Cd207, Cd34, Cd52, Cd68, Cd74, Cda, Cdc25b, Cdhr5, Cdo1, Celsr1, Cenpe, Cib3, Cidea, Cidec, Cish, Cldn2, Clec7a, Clstn3, Col3a1, Col6a3, Coro1a, Cp, Cpe,
Crygn, Csad, Csprs, Ctbs, Ctcflos, Ctif, Ctss, Ctsz, Cxcl1, Cxcr4, Cyb561, Cyba, Cyp26b1, Cyp2b9, Cyp2c37, Cyp2d12, Cyp4a14, Cyp4f16, Cyp51, Ddx60, Dhx58, Dio1, Dmrta1, Dnajc12, Dph6,
E430024C06RIK, Ear12, Efemp1, Lbp, Elovl3, Emp2, Enpp1, Enpp5, Etnk1, F630007L15Rik, Fam47e, Fcer1g, Ficd, Fitm1, Gas2l3, Gas6, Gbp10, Gbp3, Gbp6, Gem, Ggh, Glo1, Gm15085, Gm2788, Gm4354,
Gm7609, Gm7969, Gnai1, Gpx3, Grm8, Gsn, Gusb, Gvin1, H2-Aa, H2-Ab1, H2-Ea, H2-L, H2-T23, H2ac23, Hectd2os, Hexb, Hgfac, Hmgcs2, Hook2, Hsf2bp, Hykk, Id4, Idi1, Ier3, Ifi204,
Ifi211, Ifi27, Ifi27l2b, Ifi44, Ifi47, Ifit1, Ift70b, Ighg2b, Igkv6-23, Igkv8-30, Igkv9-120, Igtp, Il1r1, Il2rg, Inhbb, Inhbc, Inhbe, Irf2bp2, Irf7, Irf9, Irgm1, Irgm2, Isg15, Itgb2, Jchain,
Junb, Kcnt2, Kctd12, Klf2, Lama3, Lcat, Lgals3, Lgals3bp, Lgmn, Lilrb4a, Lims2, Lmcd1, LOC100048499, LOC100503923, LOC100505088, LOC100505274, LOC624295, Lrif1, Ly6e, Ly86, Lyz1, Lyz2, Malat1, Mamdc2, Manba,
Mbd1, Mep1b, Mfap1a, Mfge8, Mfsd2a, Mia2, Mia3, Mims2, Mmp12, Ms4a6b, Msn, Mtnr1a, Mug1, Mvp, Mylip, N4bp2l1, Naip2, Nap1l3, Nat1, Nat8, Nat8f2, Nat8f4, Ncf4, Ndrg1, Nebl,
Necab1, Nfkbiz, Nlrc5, Nlrp12, Noct, Nox4, Npr2, Nxpe2, Oas1a, Oasl1, Oasl2, Obp2a, Olfm3, Onecut2, Oplah, Optn, Or2ag2b, Orm2, Orm3, Osbpl3, Osmr, Papss1, Paqr9, Parp10, Pck1,
Pcx, Pfkfb3, Pglyrp2, Phf1, Pira1, Pkhd1, Pla2g7, Plekhb1, Plin4, Plscr2, Pltp, Pon1, Prkaa1, Prkd3, Rab32, Rad51b, Raet1a, Rasgef1b, Rbp1, Rdh9, Rin2, Rras, Rsad2, Rsph3a, Rtp4,
S100a6, S1pr5, Saa4, Samd9l, Scara5, Cd36, Sdr9c7, Serpina12, Serpina4-ps1, Serpina7, Serpinb6b, Spp1, Shisa5, Siah1b, Sirpa, Ska3, Slc11a1, Slc15a3, Slc16a2, Slc16a7, Slc17a2, Slc17a5, Slc30a10, Slc39a2, Slc3a1,
Slc47a1, Slc4a4, Slco1b2, Slfn4, Smoc1, Snx14, Socs3, Sparcl1, Spata13, Sprr1a, Sqle, St3gal4, Stap1, Stat2, Steap4, Stmp1, Sucnr1, Susd1, Tacc2, Tapbp, Tbc1d24, Tex12, Tgtp1, Thbd, Tifa,
Tle2, Tm6sf1, Tmem176a, Tmem176b, Tmem254, Tmem45b, Tmem71, Tnfsf13, Tollip, Trim12c, Trim3, Trim30a, Trim30d, Ttc8, Tyrobp, Ubd, Ugt3a1, Usp18, Vnn1, Vwce, Wfdc15b, Wfdc2, Wnk1, Wsb1, Xlr3b,
Ypel3, Zbp1, Zcchc24, Zfp229, Zfp268, Zfp445, Zfp979, Zfp991

Down-regulated or lower (241):
1700015C15Rik, 1700060J05Rik, 1700110K17Rik, 1810009A15Rik, 1810013A23Rik, 1810019D21Rik, 2010002M09Rik, 4930461C15Rik, 6720407P12Rik, 9630013D21Rik, A930003A15Rik, Abcg5, Acot1, Acot7, Acsl4, Adam12, Afp, AI195470, Akr1b1, Akr1b7, Akr1c19, Akr1d1, Aldh1b1, Aldoart2, Alg8,
Alyref2, Amn, Angptl8, Ankra2, Appl1, Arhgap11a, Arhgap44, Asl, Aspg, Atf3, AV099323, B230114P17Rik, Barhl2, BC046401, BC048679, Bcl6, Birc5, C030041B07Rik, Ca14, Cacybp, Camk2n2, Cby1, Ccdc70, Ccl9, Ccnb2,
Cct7, Cd163, Cd276, Cdc20, Cdca8, Cdh1, Cdk5rap1, Cdkn3, Ces2a, Ces2c, Clhc1, Cnmd, Coil, Coq7, Cox6b2, Cyp1a2, Cyp2a5, Cyp2b10, Cyp2c55, Cyp2f2, Cyp2g1, Cyp39a1, D17H6S56E-5, Dancr, Dazap1,
Dct, Dcxr, Ddit4, Defa24, Degs1l, Diaph3, Dis3, Dmbt1, Efcab9, Egln3, Elovl6, Emc9, Etnk2, Etnppl, Fabp9, Fam241b, Fasn, Fmo1, Gale, Gar1, Gch1, Gdf15, Gls2, Gm10638, Gm17227,
Gm17748, GM19651, Gm2090, Gm5643, Gnl2, Gpatch4, Gpx7, Gsta1, Gsta2, Gstm2, Gstm3, Gstt2, Gstt3, Gypc, H1f8, H2-Q8, H2-T18, Hal, Hapln1, Hat1, Haus1, Hnmt, Hnrnph3, Hpf1, Hspa1a,
Hspa1b, Hspb6, Id1, Il33, Inmt, Insig1, Kcnj2, Kif20a, Klhdc4, Klhl25, Kmo, Knstrn, Krt23, Kyat1, Lamb2, Lce1m, Lmo4, LOC100504128, LOC100505168, Lrrc24, Lsm3, Lyar, Lysmd2, Mad2l1, Gck,
Marco, Mcm2, Mcm5, Mcm7, Mcm8, Mid1ip1, Mir692-1, Morn3, Mpst, Mrps22, Mrps6, Myl9, Nab2, Nat8f5, Ndufa5, Ndufaf5, Nelfe, Nhp2, Nme6, Nqo1, Odad4, Odc1, Oip5, Otud3, Paqr6,
Phf5a, Pla2g4f, Plaat3, Plek2, Pnpla3, Poc1a, Pomt1, Postn, Ppan, Ppid, Ppp1r13b, Prom1, Ptafr, Ptgr1, Pycr2, Pycr3, Rcan1, Rfc4, Rnase2a, Rps19bp1, Rrm2, Rtkn2, Ruvbl1, Saa2, Saa3,
Scd1, Selenoh, Slc16a6, Slc22a7, Slc39a4, Smyd2, Snhg3, Snhg6, Snord116, Snrnp35, Snrpa1, Snrpd1, Snrpf, Snx7, Spata2l, Spc24, Srebf1, Stk32a, Sult5a1, Sult6b1, Taf9, Tceal8, Me1, Thrsp, Tk1,
Tmt1a3, Tnfrsf12a, Tspan3, Tsr1, Tuba3a, Tuba8, Ugt2b1, Ugt2b38, Uhrf1, Upp2, Usp17lc, V165-D-J-C mu, Vbp1, Vmn1r90, Wdfy1, Zfp3

Study: GSE20426
